Organism: Homo sapiens
Source: Harmonizome dataset Carcinogenome Chemical Perturbation Carcinogenicity Signatures
Set type: small molecule perturbation
Association: gene-small molecule perturbation associations by differential expression of gene following small molecule perturbation
Measurement: gene expression by L1000 assay

Increased expression (14):
LYN, EAPP, ACAA1, HBA1, MEF2C, FBXL12, WIF1, MTMR11, FGFR4, TCTN1, LGMN, PLSCR3, CCDC85B, CDCA4

Decreased expression (11):
GDF15 UFM1 TEX10 PCCB ARPP19 HSPA8 OXA1L DSG2 ANXA2 MAPKAPK3 MSANTD3-TMEFF1

Gene list: CRCGN016_MCF10A.WT.HP_24H:J06
dioxane 11.44 um perturbation at 24 h in MCF10A.WT.HP (Carcinogenome)
